Organism: Homo sapiens
Source: Harmonizome dataset CMAP Signatures of Differentially Expressed Genes for Small Molecules
Set type: small molecule perturbation
Association: gene-small molecule associations by differential expression of gene following small molecule perturbation
Measurement: gene expression by microarray

Increased expression (97):
- GTPBP1 (GTP binding protein 1)
- CA8 (carbonic anhydrase 8 (inactive))
- PCDHB3 (protocadherin beta 3)
- WNT8B (Wnt family member 8B)
- C1QL1 (complement C1q like 1)
- VIPR2 (vasoactive intestinal peptide receptor 2)
- CCDC87 (coiled-coil domain containing 87)
- STOM (stomatin)
- MAN2A2 (mannosidase alpha class 2A member 2)
- GPR135 (G protein-coupled receptor 135)
- NR2F6 (nuclear receptor subfamily 2 group F member 6)
- CAMK1G (calcium/calmodulin dependent protein kinase IG)
- EDNRA (endothelin receptor type A)
- HOXD1 (homeobox D1)
- LOC390998
- DDX25 (DEAD-box helicase 25)
- VPS13A (vacuolar protein sorting 13 homolog A)
- PPARA (peroxisome proliferator activated receptor alpha)
- CYP7B1 (cytochrome P450 family 7 subfamily B member 1)
- AKR1C2 (aldo-keto reductase family 1 member C2)
- PLA2G3 (phospholipase A2 group III)
- OXCT2 (3-oxoacid CoA-transferase 2)
- GNMT (glycine N-methyltransferase)
- ARPP21 (cAMP regulated phosphoprotein 21)
- CACNG4 (calcium voltage-gated channel auxiliary subunit gamma 4)
- NF1 (neurofibromin 1)
- MSC (musculin)
- XAF1 (XIAP associated factor 1)
- CA2 (carbonic anhydrase 2)
- DUSP2 (dual specificity phosphatase 2)
- YIF1B (Yip1 interacting factor homolog B, membrane trafficking protein)
- IFIH1 (interferon induced with helicase C domain 1)
- RALYL (RALY RNA binding protein like)
- BTF3P11 (basic transcription factor 3 pseudogene 11)
- RAPGEF5 (Rap guanine nucleotide exchange factor 5)
- COL2A1 (collagen type II alpha 1 chain)
- IHH (Indian hedgehog signaling molecule)
- KCNJ5 (potassium inwardly rectifying channel subfamily J member 5)
- PDE4D (phosphodiesterase 4D)
- NABP1 (nucleic acid binding protein 1)
- DST (dystonin)
- RPL23AP32 (ribosomal protein L23a pseudogene 32)
- TLE4 (TLE family member 4, transcriptional corepressor)
- GPLD1 (glycosylphosphatidylinositol specific phospholipase D1)
- AP4E1 (adaptor related protein complex 4 subunit epsilon 1)
- TCF15 (transcription factor 15)
- CLEC4A (C-type lectin domain family 4 member A)
- BTRC (beta-transducin repeat containing E3 ubiquitin protein ligase)
- CLEC7A (C-type lectin domain containing 7A)
- PDLIM3 (PDZ and LIM domain 3)
- PLK4 (polo like kinase 4)
- ALOX5 (arachidonate 5-lipoxygenase)
- SYK (spleen associated tyrosine kinase)
- MUC4 (mucin 4, cell surface associated)
- IAPP (islet amyloid polypeptide)
- SPRR3 (small proline rich protein 3)
- SYCP2 (synaptonemal complex protein 2)
- FZD10 (frizzled class receptor 10)
- INTS15 (integrator complex subunit 15)
- FBXO40 (F-box protein 40)
- NEFM (neurofilament medium chain)
- NRG2 (neuregulin 2)
- RAP2B (RAP2B, member of RAS oncogene family)
- PIK3R4 (phosphoinositide-3-kinase regulatory subunit 4)
- WT1 (WT1 transcription factor)
- IGKV1-5 (immunoglobulin kappa variable 1-5)
- RRAGD (Ras related GTP binding D)
- NRP2 (neuropilin 2)
- CD58 (CD58 molecule)
- RPH3AL (rabphilin 3A like (without C2 domains))
- HOXC4 (homeobox C4)
- KLHL22 (kelch like family member 22)
- MATN3 (matrilin 3)
- CTNND2 (catenin delta 2)
- HNRNPH1 (heterogeneous nuclear ribonucleoprotein H1)
- FCAR (Fc alpha receptor)
- AURKC (aurora kinase C)
- CYTH1 (cytohesin 1)
- ZNF423 (zinc finger protein 423)
- OSGIN2 (oxidative stress induced growth inhibitor family member 2)
- CLCN6 (Cl-/H+ antiporter 6)
- CSF1 (colony stimulating factor 1)
- STS (steroid sulfatase)
- TNFRSF13B (TNF receptor superfamily member 13B)
- PMFBP1 (polyamine modulated factor 1 binding protein 1)
- SLC2A5 (solute carrier family 2 member 5)
- TAPBP (TAP binding protein)
- COL3A1 (collagen type III alpha 1 chain)
- ZNF814 (zinc finger protein 814)
- IL20RA (interleukin 20 receptor subunit alpha)
- SH3PXD2A (SH3 and PX domains 2A)
- CHRNE (cholinergic receptor nicotinic epsilon subunit)
- CD7 (CD7 molecule)
- PBX2 (PBX homeobox 2)
- APC2 (APC regulator of Wnt signaling pathway 2)
- MAPK8IP1 (mitogen-activated protein kinase 8 interacting protein 1)
- DICER1 (dicer 1, ribonuclease III)

Decreased expression (98):
H2AC16 DCAF13 TPCN1 HOOK1 MAGEF1 DEF6 DRC9 DTX2 NTF3 ZNF408 GJC1 PLEKHB1 MX1 OR7E47P PIK3R2 ERAP2 GMIP ASPSCR1 NUDT6 CHST8 SYNPO MBTPS2 ALKBH4 DDX6 H2AC17
CPNE7 RRAGB ABCG2 EGF KLF7 GLS2 BAG4 GIT1 RAB23 TRDMT1 CCZ1B LOC202181 VPS35L NDE1 PAFAH1B2 STEEP1 CCDC198 SARS2 RANBP17 RNF19A LOC100127972 GALK1 BCAS3 TUBG2 BLMH
FPGS PLEKHO1 ZNF671 PDE8B POMT2 CDKL3 FAT4 OSMR ANXA2P1 THBS3 PALMD PKD1L1-AS1 MATCAP2 PCOTH TMEM242 ULBP2 ABCA3 ZNF747 SEC14L2 CCDC88C ZNF205 CEP131 NAG18 ZNF222 ZNF446
PWAR5 FAM110B GNA13 DLK2 LRRC61 PARM1 TRIM66 LIG4 CASP5 METTL25B ZSCAN2 IGFBP2 AGO4 TRAPPC2 CIRSR NDRG4 EMSY ARHGEF26 CLIC3 CELSR3 ALOX12P2 TAF15 GMPR

Gene set: Prestwick-860-4618
